Gene set: Apc subunits proteins represent nano, PMC6231052 (Table1)
Species: Homo sapiens
Database: Enrichr library Table Mining of CRISPR Studies
Study: PMC6231052
Set type: hits from tables of published CRISPR screens

Genes (31):
- ALDH3A2 (aldehyde dehydrogenase 3 family member A2)
- ANAPC1 (anaphase promoting complex subunit 1)
- ANAPC10 (anaphase promoting complex subunit 10)
- ANAPC16 (anaphase promoting complex subunit 16)
- ANAPC2 (anaphase promoting complex subunit 2)
- ANAPC4 (anaphase promoting complex subunit 4)
- ANAPC5 (anaphase promoting complex subunit 5)
- ANAPC7 (anaphase promoting complex subunit 7)
- CDC16 (cell division cycle 16)
- CDC20 (cell division cycle 20)
- CDC23 (cell division cycle 23)
- CDC27 (cell division cycle 27)
- CDH1 (cadherin 1)
- DIPK2A (divergent protein kinase domain 2A)
- FAR1 (fatty acyl-CoA reductase 1)
- LETMD1 (LETM1 domain containing 1)
- MOGS (mannosyl-oligosaccharide glucosidase)
- NEK1 (NIMA related kinase 1)
- NEK2 (NIMA related kinase 2)
- OCIAD1 (OCIA domain containing 1)
- PARP1 (poly(ADP-ribose) polymerase 1)
- PHLDB2 (pleckstrin homology like domain family B member 2)
- PTGES2 (prostaglandin E synthase 2)
- RPS16 (ribosomal protein S16)
- SARNP (SAP domain containing ribonucleoprotein)
- SEC22B (SEC22 homolog B, vesicle trafficking protein)
- SLC25A11 (solute carrier family 25 member 11)
- TMPO (thymopoietin)
- TOMM70 (translocase of outer mitochondrial membrane 70)
- VDAC1 (voltage dependent anion channel 1)
- XRCC6 (X-ray repair cross complementing 6)
